Mosapride
Homo sapiens, Enrichr library LINCS L1000 Chem Pert Consensus Sigs

Set type: genes differentially expressed after treatment with a drug or compound
Resource: https://maayanlab.cloud/sigcom-lincs/#/Download

Up-regulated or higher (245):
IFITM2 TRIP6 TCF4 IFI6 NETO2 CYB5A IFITM1 FOXG1 IFI44L ENG MYBPC1 COG5 CNN3 ITGA3 NRN1 HOXB6 SLC4A4 F3 PIN1 TIMM17A AKAP12 TCL1A RARRES1 TGFBR2 RAPGEF5
MEX3D CDC42 NOP2 MME GSDME AKIRIN1 CD59 ZNF586 NXT2 S100A2 IFITM3 CA12 PDLIM1 LGR5 CARD10 LIMA1 CD74 GJA1 FABP5 HERC6 MKNK1 AUTS2 GNLY VPREB3 MED15
CYP2J2 SCG5 PTGDS B4GAT1 MMD ARID5B LGALS3BP TMEM50B MYD88 LRRC17 GLIPR1 DUSP2 KRT5 MDK CDC20 CELSR1 SFN CAMK2N1 LPAR1 PGC B4GALT1 CCNF PDZD2 PDGFA SFTPA2
MFAP2 TRIM22 SLC26A3 RGL1 KRT14 FUT8 WDR7 MMP10 MEIS2 DCK MOXD1 NEDD9 SYT1 OSBPL10 SLC6A8 CCDC86 SPRR1B LYPD3 FBN2 MALL DCTD SCG2 MSRA SPRY4 MRPS30
OAS2 OSMR SSR3 RFTN1 ILK VSNL1 TCIM BCL3 TGFB1 CPM POLE2 FCMR SFTPD GATA3 TIMM9 LTF SCGB2A1 HOXB2 MSX1 PSMD10 ADM GFAP IGFBP3 SLC2A1 SELENOP
TRIAP1 RRS1 TPM4 GPX1 LSM12 CEACAM1 DLGAP5 PPIC ENPP2 SUB1 PACSIN3 RPS5 MYCBP BSG CD69 IGLL1 SLC1A3 HBB TFEB SFTPC HILPDA COL4A5 SMAD1 SLC16A1 KRT6A
MLLT11 HK2 PLTP TMEM164 MARCKSL1 AQP3 CDC42EP4 CALR IFIT1 GRIA2 ALDH1A1 CD320 SFTPB DHRS9 RAI14 CP HBD LAPTM5 PAK1IP1 RCAN2 NR2F1 SOX9 GNAS HOXB7 PCBP4
FXYD3 CSTA RNASE1 CTNNB1 KCNJ2 EMX2 IFI27 NREP CHMP4A RHOH NDUFA3 COL4A6 ATP2B4 TAGLN2 F2R CFI PALMD SNAP25 PDE4B NNMT DEPP1 SF1 PTN FRZB WFDC2
MAOB CEACAM5 TPM2 SMAGP SELENOW A2M ENC1 E2F5 MECOM CXCL14 CADM1 FSCN1 CAPN3 EFNB2 AQP4 KRT17 RBP1 CASP2 TLE5 HNRNPL SPRY1 MAPKAPK2 ADORA2B CA9 IL2RB
SLC15A2 GYS1 TNFAIP2 TMEM9B CA2 MPZL2 UBE2N HSPA8 ALOX15B CDC42SE1 SMAD7 SUV39H1 PRKAR2B GPR37 LAT2 DIO2 PCLAF PEA15 EIF5A IFRD2

Down-regulated or lower (248):
LBP, CTBP2, SNX1, COL11A1, TAOK3, TALDO1, NR2F6, LSS, ZC3HAV1, POLG2, ATP6V1C1, ABAT, BARD1, NEMP1, GOLGA8A, LCN2, AOX1, XPNPEP1, SULT1A1, COMP, NPC1, NR4A1, HNRNPH3, ATP2B1, ALDH2,
PDGFRL, IL6, GOLGA8H, SPOCK1, SUN1, TG, ACD, RAI2, PDCD4, HTATIP2, GGCT, CENPU, CRISP3, SOX10, FGF13, YES1, RMND5A, PAN2, ANGPTL2, STUB1, COQ8A, ORC3, ZC3H7A, ZDHHC17, USP22,
SLC24A3, ATM, GOLM1, SCD, WWC3, VNN1, FGFR1, CXCL9, KLK11, THBS3, COL9A3, ATIC, USP9X, NFATC3, IRS2, DDX42, CRISPLD2, FADS1, WDR19, HSD11B1, FDFT1, COL9A2, CHAC1, ATP6V0B, PELI1,
SPINK1, CPT1A, ADIPOR2, VAMP8, CD55, ABCC5, PRKAR1A, XPOT, MAMLD1, ADGRG2, MCFD2, GALNT3, UTP14A, COBL, TAX1BP1, SLC43A3, ARHGEF2, ARHGAP6, DNAJB4, NOTCH2, NT5C2, CNN1, AEBP1, TOB1, ARMCX1,
MAPK13, KAT8, TUBGCP3, NANS, GPX3, MSMO1, SLC1A1, MMP3, COL5A2, HMOX1, HDLBP, SERINC5, CYP1B1, TM9SF2, GFPT1, INHBE, ZBTB18, NMRK1, RTN3, PFDN4, XPO7, WIPI1, SFRP1, CTH, ERCC5,
KNTC1, SPAST, RAD21, RDH11, RECQL, LGALS4, CPVL, TMEM208, CDC16, RAD9A, SMCO4, SGCE, CPS1, ANXA5, PROM1, NBR1, IRS1, ASS1, RNF13, EXOSC8, RNF103, TRPV2, TBC1D31, GULP1, BAG3,
SLIT1, PURA, CES1, GLA, CD4, AZIN1, CMAS, UPF3B, KDM3A, BTG1, MBNL1, RANBP2, LY75, PEG10, FAM117A, AACS, GRAMD1C, NID2, PSCA, GAS1, PHIP, HAT1, INHBA, C2CD5, AKT3,
INSIG1, KCNJ16, COL15A1, KLF4, RASA4, CYP51A1, GLS, MSH2, SHMT2, CEP57, PCP4, ADGRG6, ENPP1, ABHD3, ARG2, FDPS, UBR7, TOR1A, GLB1L2, DPYSL3, PLEKHA5, EMC2, HMGCS1, CAMKK2, ABHD4,
CLGN, ATF3, STAG2, HLA-DQA1, ACAT2, QPCT, RAP2A, KIF14, CNPY2, MGLL, SMC1A, WWOX, RAP1GAP2, LAPTM4A, NDC80, FZD6, NPDC1, CNIH4, TUBB6, CBS, SEC63, CAPN2, RETREG2, BEX1, ACOT9,
SYNE2, HSPA6, NOTCH2NLA, ACVR1, FOSB, LPIN1, LSM5, CCDC28A, MED14, CSGALNACT1, ARG1, ATP11B, NPEPL1, SQLE, PSIP1, PHKG2, IGFBP1, WNK1, FAM114A1, GOLT1B, SLC39A14, HSPA1A, KYNU
